CPC004 PC3 24H-triciribine-10.0
Homo sapiens, Enrichr library LINCS L1000 Chem Pert

Set type: genes differentially expressed after treatment with a drug or compound
Resource: https://clue.io/

Up-regulated or higher (172):
ABCF2, ABHD2, ACSF2, ACTB, ACTG1, ADAM10, ADAM11, ADAP1, ADARB1, ADCY2, ADH5, AKR1C2, AKT1, ALDH1L1, ALDH2, AMDHD2, ANKRD12, ANP32A, ANXA2P1, ANXA2P2, AOX1, APBB2, APEH, APOBR, APOE,
ARHGEF15, ARHGEF3, ASCL3, ASIC2, ASRGL1, ATF1, ATG9A, ATP1A1, ATP2B1, ATP2B3, AURKB, AZGP1P1, BAP1, BARX1, BEX4, BNC2, BTF3P11, C2CD5, C5, CACNA1D, CALU, CAPN10, CASKIN2, CASQ1, CAV1,
CAV2, CAV3, CBLL1, CBX3, CCDC106, CCHCR1, CCL25, CCND1, CD40, CD81, CDC14A, CDC25B, CDH3, CDHR1, CDKN2D, CEP72, CEP76, CHM, CLEC4A, CLN3, CNKSR1, COL8A2, CORIN, CPA4, CPD,
CREB3L1, CRIM1, CROCC, CST8, CYP2J2, CYP2W1, DCAF10, DCAF11, DIPK2B, DLGAP4, DNAI2, DNAJB4, DNMT3L, DPT, DRD2, DTX2, DUSP22, EI24, ENTREP3, EP300, EPOR, ERLIN1, FAM53C, FBP2, FBXL6,
FBXO9, FCER1G, FOXRED2, FRMPD1, GABRB3, GAPDH, GCLC, GLRA3, GNA11, GRID2, GRIK1, GTF2F1, GTSE1, H2BC8, HECW1, HLF, HNF4G, HNRNPH2, HNRNPH3, HSD17B11, IGFBP1, IGHM, IKZF1, IL17RC, IL22RA1,
INF2, ITGA4, JPT2, JUN, KCNK5, KIF5C, KRT12, LOXL1, MAIP1, MNAT1, MVB12B, NFATC3, NNT, NOP14-AS1, NOSIP, NPAS1, NPEPL1, NPHP4, NPTN, OXA1L, PKLR, PLK1, POLD4, PPFIBP1, PRKAG2,
PSMB5, PTK2B, RAD51C, RBM15B, REEP4, REEP5, RPA1, RPA2, RRP8, SLC27A3, SNCA, SOX11, STXBP2, TALDO1, TANC2, TMEM230, TMEM97, TP53, TRAPPC3, TRIM13, UNC93B1, VAV3

Down-regulated or lower (108):
ACTB ADAM5 ADGRA2 ADGRB3 ADGRE3 AHCYL2 AIMP2 ALAD ALOX12B AMD1 AMH ANKHD1 ANKRD2 ANKRD36BP2 APAF1 APC2 API5 ARHGAP15 ARL1 ATP6V0E1 ATP6V1D ATXN2 BCAR3 BCL2 BCL6
BTN3A1 C22orf31 C7 C8orf44 CACNG1 CAMK2A CAPRIN2 CCL8 CD1A CD1B CD24 CD68 CD86 CDC16 CES3 CFLAR CHRNA4 COA1 COX5B CREBBP CYP1A1 CYP2C9 CYP2D6 DCAKD DDX27
DEGS1 DFFB DSCC1 DUSP3 DYRK1B EED EIF4EBP1 EIF5A EPS8L2 FERMT2 FGFR2 FGFR3 FLJ11292 FOLH1 FUBP1 FXYD3 GABRG2 GABRR2 GK GMIP GNB3 GPX7 GRK3 GRN GUCY1A2
H2AC4 H2AC6 H2AZ2 HAMP HMGCS1 HUWE1 IKBKE ITIH4 KIFBP KNG1 LYRM1 MAPKAPK5 NPM1 NPM3 NRAS NRCAM OXCT1 PLEKHJ1 PSMB1 PSME2 PTK2 PTPRC RAB31 RALA SACK1E
SATB1 STAT5B TGFBR2 TJP1 TSR3 WASF3 ZC2HC1C ZNF862
